CRCGN016_MCF10A.TP53.M_24H:I06
Homo sapiens, Harmonizome dataset Carcinogenome Chemical Perturbation Carcinogenicity Signatures

c.i. acid orange 10 11.27 um perturbation at 24 h in MCF10A.TP53.M (Carcinogenome)

Set type: small molecule perturbation
Association: gene-small molecule perturbation associations by differential expression of gene following small molecule perturbation
Measurement: gene expression by L1000 assay

Increased expression (7):
- MAMLD1 (mastermind like domain containing 1)
- ST6GALNAC2 (ST6 N-acetylgalactosaminide alpha-2,6-sialyltransferase 2)
- SSBP2 (single stranded DNA binding protein 2)
- TBX2 (T-box transcription factor 2)
- TIAM1 (TIAM Rac1 associated GEF 1)
- CETN3 (centrin 3)
- PACSIN3 (protein kinase C and casein kinase substrate in neurons 3)

Decreased expression (6):
- RPIA (ribose 5-phosphate isomerase A)
- TUBB6 (tubulin beta 6 class V)
- HEATR1 (HEAT repeat containing 1)
- PPP2R5E (protein phosphatase 2 regulatory subunit B'epsilon)
- KCNK1 (potassium two pore domain channel subfamily K member 1)
- BASP1 (brain abundant membrane attached signal protein 1)
